Gene set: CRCGN009_HEPG2_24H:M12
Species: Homo sapiens
Database: Harmonizome dataset Carcinogenome Chemical Perturbation Carcinogenicity Signatures
Description: hydrazobenzene 1.26 um perturbation at 24 h in HEPG2 (Carcinogenome)
Set type: small molecule perturbation
Association: gene-small molecule perturbation associations by differential expression of gene following small molecule perturbation
Measurement: gene expression by L1000 assay

Increased expression (56):
NUDT9 DYNLT3 CBR3 HLA-DMA STK10 E2F2 CIAO3 BACE2 MOK HLA-DRA PFKL CEMIP2 KCNK1 HOXA10 MAP7 TAC4 CCNF CXCL2 TEX10 JADE2 PRKCH EPHB2 ABHD6 GATA2 GPATCH8
TBP HEBP2 NSD1 CHN1 COL9A1 BAMBI GPER1 HYOU1 AGBL5 DKK4 EVL SIX6 CETN3 ATOX1 DEFA6 COX17 TREH HOXB9 H3-4 BABAM2 AGO4 CEP57 ECD GATD3 FOXH1
REG1B CPLANE2 WASHC3 ZBTB22 MRPL30 PFKFB4

Decreased expression (34):
PCNA, DNAJA3, CCNB1, CASP7, LDHD, OXA1L, ABL1, TRIB3, HSD17B11, COG2, CCNB2, GOLT1B, CHMP4B, HAT1, CDC20, KDM3A, TARBP1, ATP6V1D, NSDHL, TM9SF3, SLC35F2, DEXI, EIF5, TLCD3A, MAVS,
LOXL1, MYL9, CREB3L4, TGFB3, ABCF3, VIPR1, TM9SF1, TFRC, ATG101
